Gene list: CPC019 HEPG2 6H-BRD-K24754728-10.0
Species: Homo sapiens
Database: Enrichr library LINCS L1000 Chem Pert
Set type: genes differentially expressed after treatment with a drug or compound
Resource: https://clue.io/

Up-regulated or higher (39):
ADCK2, UBE3C, CD93, AFF1, PRB1, TM2D3, ABCB6, SSBP2, BCL10, CA12, CLDN3, EHMT1, H2AC11, ATAD2, SPTAN1, C6orf62, CIB2, ZSCAN18, ATXN1, BCKDK, GOLGA1, DOCK6, ADRB3, CCND2, TBC1D31,
CRYGC, HEATR1, DNAJC4, CCL5, FN1, RAD50, ARIH2, DHRS2, ARL4C, KIF18B, BCR, GCAT, FMO2, ARTN

Down-regulated or lower (35):
- IL2RB (interleukin 2 receptor subunit beta)
- C2 (complement C2)
- AASS (aminoadipate-semialdehyde synthase)
- INE1 (inactivation escape 1)
- HAVCR1 (hepatitis A virus cellular receptor 1)
- KIF15 (kinesin family member 15)
- KNG1 (kininogen 1)
- CDK1 (cyclin dependent kinase 1)
- POU3F1 (POU class 3 homeobox 1)
- SFRP1 (secreted frizzled related protein 1)
- DNMT1 (DNA methyltransferase 1)
- PLPP3 (phospholipid phosphatase 3)
- FAM234B (family with sequence similarity 234 member B)
- ITSN1 (intersectin 1)
- OSBPL7 (oxysterol binding protein like 7)
- DTNA (dystrobrevin alpha)
- PPFIBP2 (PPFIB scaffold protein 2)
- ATP6V0E1 (ATPase H+ transporting V0 subunit e1)
- IL16 (interleukin 16)
- KLRK1 (killer cell lectin like receptor K1)
- NRIP3 (nuclear receptor interacting protein 3)
- MARS1 (methionyl-tRNA synthetase 1)
- INO80B (INO80 complex subunit B)
- IKZF1 (IKAROS family zinc finger 1)
- WASHC3 (WASH complex subunit 3)
- ARHGAP28 (Rho GTPase activating protein 28)
- TM4SF1 (transmembrane 4 L six family member 1)
- PPIA (peptidylprolyl isomerase A)
- INTS9 (integrator complex subunit 9)
- CXCL2 (C-X-C motif chemokine ligand 2)
- KRT10 (keratin 10)
- ARID4B (AT-rich interaction domain 4B)
- PPP1R14B (protein phosphatase 1 regulatory inhibitor subunit 14B)
- MBNL1 (muscleblind like splicing regulator 1)
- DOP1A (DOP1 leucine zipper like protein A)
